Organism: Homo sapiens
Source: Enrichr library LINCS L1000 Chem Pert Consensus Sigs
Set type: genes differentially expressed after treatment with a drug or compound
Resource: https://maayanlab.cloud/sigcom-lincs/#/Download

Up-regulated or higher (248):
SCUBE2, SMARCA2, MIA, LDOC1, STC1, SLC38A6, AHSA1, NID2, DNAJA1, PHKA1, SNAP23, DNAJB9, NDFIP1, HDDC2, ANKMY2, GSTO1, IL1R1, SLC15A2, PDE4B, ELK3, CAPN6, ETFA, FGFR3, AQP3, HSPA1A,
PAN2, GNAI1, SERPINE2, GGA2, EPHX2, CSRP2, COCH, UQCRC2, RPA2, ITM2A, PEX11A, PSMB8, TDP2, EDN3, MET, TRMT2B, FAM117A, FOXG1, STAMBP, TRIM68, LRIF1, OPN3, ACO1, TMEM14B, STC2,
ST13, SDF2L1, NETO2, CAV1, PROM1, ANXA1, PPP1R3C, S100A4, FAM149A, GRAMD1B, CADPS2, HADH, ABCG1, SLC7A7, PPP1R1A, UCHL1, SMCO4, STEAP1, SFRP1, EIF5, STK26, POLE2, MAGT1, PRSS3, SCN3A,
CXCL11, NPL, COPZ1, LGR5, KCNN2, CAMK2N1, N4BP2L2, SNAI2, NOL3, PRAME, SH3BGRL, EEF1AKMT3, ARG2, BMPR1A, CDK4, PDGFC, CPVL, GPR37, DHRS9, TMEM38B, GALNT3, PBLD, ATP10D, KRCC1, GTF2A2,
CRELD2, DEF8, RGS2, SMC4, COMMD10, TRPS1, RXRA, BEX3, NRN1, KANK1, ALDH1A1, BANP, FBXL5, PMM2, FCMR, DENND4C, DCT, RARRES1, TMX4, ARHGAP32, DLGAP5, EYA1, APOBEC3G, GSAP, PIR,
DUSP4, DENND1B, NOTCH2, HERPUD1, ZNF652, BLNK, COLEC12, MPPED2, FZD7, ISG20, BAG2, DUS4L, NCK2, DDIT4, SLC35A1, CSGALNACT1, PTPRK, RGS20, TMED3, ZNF518A, ADD3, NDUFA6, DNAJA3, HSPA6, ARL4A,
COL4A5, FKBP4, PHLDA1, ELANE, MOCS2, SLC16A4, MINPP1, PLA2G4A, LPAR1, METTL9, MERTK, TSPYL5, LDHB, CD36, PLOD2, MARF1, SCRN1, CD59, HSPB1, CDCP1, PTGES3, RFNG, ADGRG2, BCL2L13, NUDT11,
DCTD, UBE2E3, MPC2, HSPH1, TCEAL9, BAG3, TFPI2, PTGS2, ZSCAN31, P3H2, LGMN, LTF, MAPK1, NANOG, DDIT3, CABIN1, AKR1B1, SLC7A11, TIA1, MDFIC, DGUOK, COMT, DUSP11, AUTS2, DYRK4,
XBP1, CD9, WIF1, F12, HOMER3, TSPAN8, DNAJB1, BCHE, MRPL40, EGR2, HSPA2, MEIS2, TPD52L1, LY6E, ZNF395, ADGRG6, CYTL1, TCF12, SLC35E3, MSRA, PMEL, ADAM28, TSPAN13, ASPH, ACOT13,
IGF2BP3, FKBP11, FMO1, PPOX, SNX3, AK4, NIT2, GSPT2, SLC35B1, ARNT2, IRF2, CNPY2, CHMP6, APOD, TRAPPC11, SEC24D, SERP1, IRS2, BBOX1, ME1, PPIE, BET1, HAX1

Down-regulated or lower (249):
DNM1, CRISPLD2, SEMA3B, SRPX2, SPON1, OAS3, STMN2, SH2B2, CXCL8, CDR2L, CD93, MMP10, CDH11, TAGLN, IFIT1, OLFML2A, LAMA2, UCP2, FPGS, TKT, DDAH2, LRRN3, FSTL3, DALRD3, CCL2,
IFNGR1, ISG15, FLNA, FADS3, TUBB2A, ITIH5, SPRY2, PRKCA, SFTPC, FOSB, LMCD1, PALLD, SERPINA1, LUM, PDGFRA, MAGEA3, PLLP, POSTN, CCL19, MAL, AMOTL2, KLF5, RPIA, CHGB, MCAM,
CLASRP, SPRY4, PPP4R1, CLIP2, RAB14, MX1, ATP1A1, RAP2A, SCG2, RAPGEF5, RHOB, SLPI, REEP1, SCNN1A, COX7A1, ANXA6, KRT8, APOA1, ESR1, LHPP, SPTAN1, TMEM259, MGAT4B, BAX, RGS3,
FOLR1, RPF1, IFI30, SDC4, RGS5, ZYX, TFRC, DNAJC6, ENDOD1, CDKN2D, CLDN3, DLC1, EIF5B, MTRR, CAVIN2, TNFSF10, SERPINE1, IFITM3, KRT16, AKAP8L, CCND1, COL5A1, AQP4, PDGFA, PEG10,
KIAA0040, MARCKS, LMNB1, FAM107A, LGALS4, GAB2, CCL20, RTN2, MVP, MX2, IFI27, SPP1, IFI44L, SCGB1D2, CYP1A1, HMGCS1, LAPTM5, PTCH1, IER3, NACC2, NFAT5, VCL, SDC2, GAA, ICAM1,
SFTPB, DBN1, TNFAIP6, C4BPA, GADD45A, ASCL1, DAG1, TNFAIP3, SFTPD, PTP4A2, PRKCD, SAMD4A, RHOBTB3, ACKR3, TRPM4, CACNA2D2, EMP2, KRT7, ASL, TSPAN7, PTPN1, ERBB2, MAB21L2, LAMP3, SCGB2A2,
GDPD5, KHDRBS3, CTSD, LTBP4, ZMIZ1, DHCR24, COL4A1, IFITM1, STX1A, TUBB4B, NDRG4, LGALS1, GNA15, C1S, C3, EIF1AY, MSLN, CACNA1D, SFTPA2, CX3CR1, MT1E, GPX1, NNMT, CCN1, TMOD1,
C7, ECD, PPA1, TACSTD2, GSK3B, LPCAT1, RBP4, VASP, BIRC5, MAGEA6, ASS1, PLA2G2A, DDX3Y, SORL1, NEFM, LRRC32, SMAD7, GATAD2A, COL4A3, CORO1B, GOLIM4, TMEM131L, TRIAP1, PLAAT3, KLHL24,
BCAM, KRT19, SAT1, IRF7, WSB1, NSMF, MAFF, TNNC1, KRT23, HSPB8, UGCG, MARCKSL1, EDN1, DUSP6, SPIN1, CEACAM5, IL6, ITPKC, MFAP4, KLF13, LGALS3BP, IFITM2, GALNT6, MYBL2, FDXR,
TBCB, ZMAT3, IFI6, S100A7, PTX3, PTGDS, MXRA7, ADH1B, RARRES2, AGT, SCGB2A1, FEZ1, ZFP36, SLC39A8, SPTBN1, RPS6KA1, PLA2G4C, FLRT3, PI3, SOWAHC, CA12, SFN, CCN2, VAT1

Gene list: ZM-226600
